Organism: Homo sapiens
Source: Harmonizome dataset LINCS L1000 CMAP Signatures of Differentially Expressed Genes for Small Molecules
Set type: small molecule perturbation
Association: gene-small molecule associations by differential expression of gene following small molecule perturbation
Measurement: gene expression by L1000 assay

Increased expression (43):
TGFBI ALDH6A1 PIK3IP1 STK38L ANG TMT1A LEF1 APOB APOC2 TIAM1 GPNMB COLEC12 ERBB3 TM7SF2 SPOCK1 ANKRD36B DMD AHSG H1-2 CFB TF MT1E SGK1 CCN2 ERBB4
TXNIP 1060P11.3 RGL1 SDC2 RAMP1 TCF4 LPXN RNASE4 COL11A1 H2BC5 CXADR APOA2 ALB PDCD4 APOM FST PTGS1 AZGP1

Decreased expression (27):
ADGRG2 ALDOA ANXA3 ANXA6 CAV2 CD24 CTSE CXCL13 ENO1 FLRT3 GPI GPRC5A HSPA8 HSPD1 LIMCH1 MALL MMP12 MMP7 PCNA PNP PRDX2 RDX S100P SFN SLPI
TNFAIP2 UXS1

Gene set: BRD-A18328003_GDC-0980_BT20_24_h_0.04_um
